Gene list: GSK343
Species: Homo sapiens
Database: Enrichr library Proteomics Drug Atlas 2023
Set type: proteins whose abundance changes after treatment with a compound
Resource: https://www.nature.com/articles/s41587-022-01539-0

Up-regulated or higher (149):
- SREBF2 (sterol regulatory element binding transcription factor 2)
- ALPK3 (alpha kinase 3)
- RTN4R (reticulon 4 receptor)
- CD22 (CD22 molecule)
- HMGCS1 (3-hydroxy-3-methylglutaryl-CoA synthase 1)
- PKNOX1 (PBX/knotted 1 homeobox 1)
- POTEI (POTE ankyrin domain family member I)
- HMGCR (3-hydroxy-3-methylglutaryl-CoA reductase)
- LPIN1 (lipin 1)
- MID1IP1 (MID1 interacting protein 1)
- OSBPL1A (oxysterol binding protein like 1A)
- WASF1 (WASP family member 1)
- TM7SF3 (transmembrane 7 superfamily member 3)
- GABARAPL2 (GABA type A receptor associated protein like 2)
- LDLR (low density lipoprotein receptor)
- NSDHL (NAD(P) dependent 3-beta-hydroxysteroid dehydrogenase NSDHL)
- IFITM3 (interferon induced transmembrane protein 3)
- FADS1 (fatty acid desaturase 1)
- ERBB3 (erb-b2 receptor tyrosine kinase 3)
- FDFT1 (farnesyl-diphosphate farnesyltransferase 1)
- MICB (MHC class I polypeptide-related sequence B)
- PEG10 (paternally expressed 10)
- PLCD1 (phospholipase C delta 1)
- NEMP1 (nuclear envelope integral membrane protein 1)
- CBARP (CACN subunit beta associated regulatory protein)
- MLXIPL (MLX interacting protein like)
- SDR16C5 (short chain dehydrogenase/reductase family 16C member 5)
- NBR1 (NBR1 autophagy cargo receptor)
- IGSF8 (immunoglobulin superfamily member 8)
- FSTL3 (follistatin like 3)
- CREB3L2 (cAMP responsive element binding protein 3 like 2)
- JAK2 (Janus kinase 2)
- CCDC102A (coiled-coil domain containing 102A)
- RPS28 (ribosomal protein S28)
- MTMR4 (myotubularin related protein 4)
- AASDH (aminoadipate-semialdehyde dehydrogenase)
- LAPTM4A (lysosomal protein transmembrane 4 alpha)
- PFKFB1 (6-phosphofructo-2-kinase/fructose-2,6-biphosphatase 1)
- RBMS1 (RNA binding motif single stranded interacting protein 1)
- ACTBL2 (actin beta like 2)
- CAPN5 (calpain 5)
- PRXL2A (peroxiredoxin like 2A)
- FANCL (FA complementation group L)
- TM7SF2 (transmembrane 7 superfamily member 2)
- FGFRL1 (fibroblast growth factor receptor like 1)
- CCPG1 (cell cycle progression 1)
- FAR1 (fatty acyl-CoA reductase 1)
- RPL34 (ribosomal protein L34)
- DCHS2 (dachsous cadherin-related 2)
- APOB (apolipoprotein B)
- SAYSD1 (SAYSVFN motif domain containing 1)
- TXNL1 (thioredoxin like 1)
- FAM219A (family with sequence similarity 219 member A)
- HNRNPC (heterogeneous nuclear ribonucleoprotein C)
- SDCBP (syndecan binding protein)
- TNFRSF21 (TNF receptor superfamily member 21)
- RABAC1 (Rab acceptor 1)
- TSPAN3 (tetraspanin 3)
- TTLL5 (tubulin tyrosine ligase like 5)
- NR4A2 (nuclear receptor subfamily 4 group A member 2)
- TMEM135 (transmembrane protein 135)
- UVRAG (UV radiation resistance associated)
- EPM2AIP1 (EPM2A interacting protein 1)
- BMERB1 (bMERB domain containing 1)
- CLGN (calmegin)
- CALCOCO2 (calcium binding and coiled-coil domain 2)
- SLC16A6 (solute carrier family 16 member 6)
- PSMA5 (proteasome 20S subunit alpha 5)
- RPL37 (ribosomal protein L37)
- BCL7C (BAF chromatin remodeling complex subunit BCL7C)
- MAFK (MAF bZIP transcription factor K)
- ZC3H13 (zinc finger CCCH-type containing 13)
- ACAT2 (acetyl-CoA acetyltransferase 2)
- FDPS (farnesyl diphosphate synthase)
- KLHL9 (kelch like family member 9)
- RPL36 (ribosomal protein L36)
- LSS (lanosterol synthase)
- NDFIP1 (Nedd4 family interacting protein 1)
- TMEM98 (transmembrane protein 98)
- SQSTM1 (sequestosome 1)
- NPC1 (NPC intracellular cholesterol transporter 1)
- PLEKHG5 (pleckstrin homology and RhoGEF domain containing G5)
- MVK (mevalonate kinase)
- MMAB (metabolism of cobalamin associated B)
- SLC12A8 (solute carrier family 12 member 8)
- ZNF367 (zinc finger protein 367)
- PRDX6 (peroxiredoxin 6)
- NEU1 (neuraminidase 1)
- MCL1 (MCL1 apoptosis regulator, BCL2 family member)
- RNF19A (ring finger protein 19A, RBR E3 ubiquitin protein ligase)
- TAF1D (TATA-box binding protein associated factor, RNA polymerase I subunit D)
- RBX1 (ring-box 1)
- PLAUR (plasminogen activator, urokinase receptor)
- BHLHE40 (basic helix-loop-helix family member e40)
- TMEM237 (transmembrane protein 237)
- LRP10 (LDL receptor related protein 10)
- SQLE (squalene epoxidase)
- CYP51A1 (cytochrome P450 family 51 subfamily A member 1)
- MSMO1 (methylsterol monooxygenase 1)
- ABCA7 (ATP binding cassette subfamily A member 7)
- NDFIP2 (Nedd4 family interacting protein 2)
- VGF (VGF nerve growth factor inducible)
- NOP10 (NOP10 ribonucleoprotein)
- COL11A1 (collagen type XI alpha 1 chain)
- SLC39A8 (solute carrier family 39 member 8)
- HACD2 (3-hydroxyacyl-CoA dehydratase 2)
- TMEM200A (transmembrane protein 200A)
- MTA1 (metastasis associated 1)
- CYP2U1 (cytochrome P450 family 2 subfamily U member 1)
- MAP1LC3B2 (microtubule associated protein 1 light chain 3 beta 2)
- BMP1 (bone morphogenetic protein 1)
- BANF1 (barrier to autointegration nuclear assembly factor 1)
- PCLO (piccolo presynaptic cytomatrix protein)
- MVD (mevalonate diphosphate decarboxylase)
- SLC26A6 (solute carrier family 26 member 6)
- SC5D (sterol-C5-desaturase)
- SGSH (N-sulfoglucosamine sulfohydrolase)
- HSD17B7 (hydroxysteroid 17-beta dehydrogenase 7)
- ACSS2 (acyl-CoA synthetase short chain family member 2)
- PCSK9 (proprotein convertase subtilisin/kexin type 9)
- PRKAA2 (protein kinase AMP-activated catalytic subunit alpha 2)
- SLC67A1 (solute carrier family 67 member 1)
- HAS3 (hyaluronan synthase 3)
- RCBTB1 (RCC1 and BTB domain containing protein 1)
- PREPL (prolyl endopeptidase like)
- AREG (amphiregulin)
- DHCR7 (7-dehydrocholesterol reductase)
- SCD (stearoyl-CoA desaturase)
- FASN (fatty acid synthase)
- FRRS1 (ferric chelate reductase 1)
- ATP5PF (ATP synthase peripheral stalk subunit F6)
- CD63 (CD63 molecule)
- MT2A (metallothionein 2A)
- DHCR24 (24-dehydrocholesterol reductase)
- NCOA4 (nuclear receptor coactivator 4)
- IDI1 (isopentenyl-diphosphate delta isomerase 1)
- PFKFB4 (6-phosphofructo-2-kinase/fructose-2,6-biphosphatase 4)
- RGN (regucalcin)
- TMEM59 (transmembrane protein 59)
- LMBRD1 (LMBR1 domain containing 1)
- SLC25A16 (solute carrier family 25 member 16)
- RNF149 (ring finger protein 149)
- HOXA10 (homeobox A10)
- IDH1 (isocitrate dehydrogenase (NADP(+)) 1)
- LAMC2 (laminin subunit gamma 2)
- MICA (MHC class I polypeptide-related sequence A)
- MPV17L2 (MPV17 mitochondrial inner membrane protein like 2)
- RNF145 (ring finger protein 145)
- TAX1BP1 (Tax1 binding protein 1)

Down-regulated or lower (148):
- ACD (ACD shelterin complex subunit and telomerase recruitment factor)
- ACVR2A (activin A receptor type 2A)
- ADGRF1 (adhesion G protein-coupled receptor F1)
- ADIPOR1 (adiponectin receptor 1)
- APOBEC3B (apolipoprotein B mRNA editing enzyme catalytic subunit 3B)
- APOBEC3D (apolipoprotein B mRNA editing enzyme catalytic subunit 3D)
- ASAH1 (N-acylsphingosine amidohydrolase 1)
- ATF6B (activating transcription factor 6 beta)
- AXL (AXL receptor tyrosine kinase)
- AZGP1 (alpha-2-glycoprotein 1, zinc-binding)
- BRF2 (BRF2 general transcription factor IIIB subunit)
- CCN2 (cellular communication network factor 2)
- CCNDBP1 (cyclin D1 binding protein 1)
- CDC25B (cell division cycle 25B)
- CDCA4 (cell division cycle associated 4)
- CDS1 (CDP-diacylglycerol synthase 1)
- CISD3 (CDGSH iron sulfur domain 3)
- CKS2 (CDC28 protein kinase regulatory subunit 2)
- CLN5 (CLN5 lysosomal BMP synthase)
- CMPK2 (cytidine/uridine monophosphate kinase 2)
- CNTN1 (contactin 1)
- COL13A1 (collagen type XIII alpha 1 chain)
- CPA4 (carboxypeptidase A4)
- CUL9 (cullin 9)
- DEGS1 (delta 4-desaturase, sphingolipid 1)
- DIXDC1 (DIX domain containing 1)
- DNAJC24 (DnaJ heat shock protein family (Hsp40) member C24)
- ELP5 (elongator acetyltransferase complex subunit 5)
- FBXL14 (F-box and leucine rich repeat protein 14)
- FBXL17 (F-box and leucine rich repeat protein 17)
- FBXW5 (F-box and WD repeat domain containing 5)
- FITM2 (fat storage inducing transmembrane protein 2)
- FLYWCH1 (FLYWCH-type zinc finger 1)
- GALNT14 (polypeptide N-acetylgalactosaminyltransferase 14)
- GNA12 (G protein subunit alpha 12)
- GNB5 (G protein subunit beta 5)
- GOLM1 (golgi membrane protein 1)
- HEXIM2 (HEXIM P-TEFb complex subunit 2)
- HGH1 (HGH1 cochaperone)
- HHEX (hematopoietically expressed homeobox)
- HPSE (heparanase)
- HSBP1 (heat shock factor binding protein 1)
- HTRA2 (HtrA serine peptidase 2)
- IFFO1 (intermediate filament family orphan 1)
- IGFBP3 (insulin like growth factor binding protein 3)
- IGFBP5 (insulin like growth factor binding protein 5)
- IL10RB (interleukin 10 receptor subunit beta)
- INO80B (INO80 complex subunit B)
- IRS2 (insulin receptor substrate 2)
- JOSD1 (Josephin domain containing 1)
- JUN (Jun proto-oncogene, AP-1 transcription factor subunit)
- KCTD2 (potassium channel tetramerization domain containing 2)
- KCTD20 (potassium channel tetramerization domain containing 20)
- KDELR1 (KDEL endoplasmic reticulum protein retention receptor 1)
- KSR1 (kinase suppressor of ras 1)
- KTI12 (KTI12 chromatin associated homolog)
- LAMA2 (laminin subunit alpha 2)
- LEPROTL1 (leptin receptor overlapping transcript like 1)
- LIPH (lipase H)
- LMCD1 (LIM and cysteine rich domains 1)
- LYSMD3 (LysM domain containing 3)
- MAST2 (microtubule associated serine/threonine kinase 2)
- MCFD2 (multiple coagulation factor deficiency 2, ER cargo receptor complex subunit)
- MED10 (mediator complex subunit 10)
- MIDN (midnolin)
- MRPL50 (mitochondrial ribosomal protein L50)
- MTFP1 (mitochondrial fission process 1)
- MYL9 (myosin light chain 9)
- NAAA (N-acylethanolamine acid amidase)
- NCOR1 (nuclear receptor corepressor 1)
- NDUFA11 (NADH:ubiquinone oxidoreductase subunit A11)
- NDUFAB1 (NADH:ubiquinone oxidoreductase subunit AB1)
- NEB (nebulin)
- NFAT5 (nuclear factor of activated T cells 5)
- NLRC3 (NLR family CARD domain containing 3)
- NR1D2 (nuclear receptor subfamily 1 group D member 2)
- NTN1 (netrin 1)
- NUDT14 (nudix hydrolase 14)
- PDGFC (platelet derived growth factor C)
- PDSS1 (decaprenyl diphosphate synthase subunit 1)
- PET100 (PET100 cytochrome c oxidase chaperone)
- PGK2 (phosphoglycerate kinase 2)
- PGS1 (phosphatidylglycerophosphate synthase 1)
- PIGL (phosphatidylinositol glycan anchor biosynthesis class L)
- PIWIL2 (piwi like RNA-mediated gene silencing 2)
- PLD6 (phospholipase D family member 6)
- PLEKHH2 (pleckstrin homology, MyTH4 and FERM domain containing H2)
- PMF1 (polyamine modulated factor 1)
- PNPO (pyridoxamine 5'-phosphate oxidase)
- POP5 (POP5 ribonuclease P/MRP subunit)
- PPFIBP1 (PPFIB scaffold protein 1)
- PPP2R3C (protein phosphatase 2 regulatory subunit B''gamma)
- PPT1 (palmitoyl-protein thioesterase 1)
- PRKCQ (protein kinase C theta)
- PTMA (prothymosin alpha)
- PTMS (parathymosin)
- PUDP (pseudouridine 5'-phosphatase)
- PUSL1 (pseudouridine synthase like 1)
- RASGRP2 (RAS guanyl releasing protein 2)
- REPIN1 (replication initiator 1)
- RNASE4 (ribonuclease A family member 4)
- RPAIN (RPA interacting protein)
- SATB1 (SATB homeobox 1)
- SEPHS2 (selenophosphate synthetase 2)
- SIVA1 (SIVA1 apoptosis inducing factor)
- SLC19A1 (solute carrier family 19 member 1)
- SLC1A3 (solute carrier family 1 member 3)
- SLC41A1 (solute carrier family 41 member 1)
- SLC4A3 (solute carrier family 4 member 3)
- SLC6A6 (solute carrier family 6 member 6)
- SP4 (Sp4 transcription factor)
- SRSF7 (serine and arginine rich splicing factor 7)
- ST3GAL6 (ST3 beta-galactoside alpha-2,3-sialyltransferase 6)
- STK17A (serine/threonine kinase 17a)
- SYTL3 (synaptotagmin like 3)
- TAF8 (TATA-box binding protein associated factor 8)
- TBC1D13 (TBC1 domain family member 13)
- TCF7L2 (transcription factor 7 like 2)
- TDG (thymine DNA glycosylase)
- TEAD1 (TEA domain transcription factor 1)
- TFAP4 (transcription factor AP-4)
- TMC7 (transmembrane channel like 7)
- TMEM128 (transmembrane protein 128)
- TMEM184A (transmembrane protein 184A)
- TMEM40 (transmembrane protein 40)
- TMEM64 (transmembrane protein 64)
- TMEM70 (transmembrane protein 70)
- TMUB2 (transmembrane and ubiquitin like domain containing 2)
- TNFSF9 (TNF superfamily member 9)
- TPBG (trophoblast glycoprotein)
- TRAM2 (translocation associated membrane protein 2)
- UBE2E2 (ubiquitin conjugating enzyme E2 E2)
- USP19 (ubiquitin specific peptidase 19)
- USP31 (ubiquitin specific peptidase 31)
- VKORC1L1 (vitamin K epoxide reductase complex subunit 1L1)
- VSIR (V-set immunoregulatory receptor)
- XIRP2 (xin actin binding repeat containing 2)
- YIF1A (Yip1 interacting factor homolog A, membrane trafficking protein)
- ZFPM1 (zinc finger protein, FOG family member 1)
- ZNF205 (zinc finger protein 205)
- ZNF224 (zinc finger protein 224)
- ZNF354B (zinc finger protein 354B)
- ZNF444 (zinc finger protein 444)
- ZNF490 (zinc finger protein 490)
- ZNF580 (zinc finger protein 580)
- ZNF611 (zinc finger protein 611)
- ZNF729 (zinc finger protein 729)
- ZZZ3 (zinc finger ZZ-type containing 3)
